Fingolimod (hydrochloride)_LOX-IMVI
Homo sapiens, Harmonizome dataset Tahoe Therapeutics Tahoe 100M Perturbation Atlas

Fingolimod (hydrochloride) perturbation in LOX-IMVI cell line (Tahoe Therapeutics)

Set type: drug perturbation
Association: gene-drug perturbation associations by differential expression of gene following drug perturbation
Measurement: gene expression by RNA-seq

Increased expression (100):
AKAP12, ERRFI1, DTNA, PABPC1, MMP12, NAMPT, NUP58, ATP13A3, YBX3, P4HA1, UGCG, UBR5, SPAG9, MSN, ERO1A, CD109, ELL2, ADAM9, RUNX1, RPS6, RPS2, SERPINE1, DST, TSC22D2, JMJD1C,
PICALM, KMT2E, CTSB, ITGB1, KDM3A, HAS2, EPB41L2, SLC2A3, RAB8B, MALT1, YWHAZ, PPP3CA, NDRG1, WDR43, RNF145, RAB6A, WAC, CALM1, PPP2R2A, FRMD6, QKI, MYO10, NCKAP1, CNOT2, MARCHF6,
IGF2BP2, MXI1, YES1, PSME4, BTAF1, TPM4, LIMA1, MCTP1, RBM39, RASA2, CD44, CALD1, RBPJ, SMG1, RLF, APP, LIMS1, MED13L, BNIP3, RTN4, PSMD14, HELZ, EIF3E, MAP4K4, SETD5,
PARD3, PGK1, CHD1, RND3, STC1, KTN1, CASC3, ZNF292, HNRNPU, MYO1B, DHX15, KLF7, CORO1C, USP3, PUM2, ETS1, ACTR2, FUBP1, CDK17, PPFIBP1, KIF5B, CXCL8, LRRFIP1, RICTOR, VCL

Decreased expression (100):
AHNAK EFNA5 ASPH SLC8A1 RPS27A RPL23 PRKG1 UBC FLNA HSPA5 ADAMTS6 NAV1 PTPRG PTPRD SAMD3 IMMP2L AEBP2 PHACTR1 MBD5 HNRNPA2B1 KCNMA1 PRKCE INTS6 TMSB10 CDH13
KDM4C GPC6 PRELID2 ACTG1 RBMS3 ZNF804A SDCCAG8 NALF1 SUPT3H VIM TAS2R14 KDM4B SAMD4A RPS4X SCD SPDYA LIMCH1 ENO1 KIAA1549L RAD51B PDE4D ADAM32 AGAP1 RPL9 RPS17
EIF4G3 RABGAP1L RPL37A SIPA1L1 LOC112694756 RPLP2 VPS13B PPP1R10 ARB2A TPT1 EEF2 SMYD3 PKP4 IGF1R PITPNC1 RPS12 EXOC4 HSP90B1 KIAA1217 MARCHF4 EIF4A1 CTIF DOCK1 TRIO RNF213
MYO9A ZCCHC7 NAALADL2 AGO2 DDAH1 RPS8 PCBP2 NTM HNRNPH1 DPYD WNT2B EXOC6B SNX14 HSP90AB1 STAU2 ZNF638 NBEA MGAT5 DENND1A ATXN1 DOCK5 AMOTL2 PRH1 TBCA ST3GAL6
